Organism: Homo sapiens
Source: Enrichr library LINCS L1000 Chem Pert
Set type: genes differentially expressed after treatment with a drug or compound
Resource: https://clue.io/

Up-regulated or higher (16):
- LILRB3 (leukocyte immunoglobulin like receptor B3)
- IDUA (alpha-L-iduronidase)
- BRD3OS (BRD3 opposite strand)
- ST8SIA3 (ST8 alpha-N-acetyl-neuraminide alpha-2,8-sialyltransferase 3)
- CEP72 (centrosomal protein 72)
- ST7 (suppression of tumorigenicity 7)
- TANC2 (tetratricopeptide repeat, ankyrin repeat and coiled-coil containing 2)
- BCR (BCR activator of RhoGEF and GTPase)
- TALDO1 (transaldolase 1)
- CTNNA1 (catenin alpha 1)
- ACAA2 (acetyl-CoA acyltransferase 2)
- ATXN10 (ataxin 10)
- NALF2 (NALCN channel auxiliary factor 2)
- MARS1 (methionyl-tRNA synthetase 1)
- ALDH18A1 (aldehyde dehydrogenase 18 family member A1)
- NRXN2 (neurexin 2)

Down-regulated or lower (9):
AMDHD2, APIP, ARPC2, DNAJB5, ESR1, KIRREL1, LGI1, MVB12B, TIMM9

Gene set: CPC013 PC3 6H-BRD-K22322324-10.0
